Organism: Homo sapiens
Source: Enrichr library RNAseq Automatic GEO Signatures Human
Set type: genes differentially expressed between conditions of a GEO RNA-seq study

Up-regulated or higher (250):
ABCA12, ABCC3, ABCC5, ACVR1B, AIG1, ALDH4A1, ALDH5A1, ANK3, ANKRD29, ANKRD65, AP2S1, AP3B2, APLP1, APOBEC3C, APOL6, ARHGEF4, ARNT2, ARRDC3, ASB13, ATG12, ATOH8, ATP2B4, BACE1, BDKRB2, BEX3,
BNIP3L, C1QTNF6, C6orf120, CA12, CADM4, CAMK1D, CBX6, CCND3, CCNJ, CD86, CDC42BPG, CDH10, CEACAM1, CEP170B, CFH, CFI, CHST2, CKMT1A, CLDN4, CLDND1, COL22A1, COX7C, CPE, CPNE3, CTDSP2,
CTDSPL, CYP2S1, DBI, DENND6A, DHRS3, DNAJC22, DUSP10, DUSP2, EEPD1, EFS, EGR1, EMC7, EMP2, EPHB3, EPN3, ERRFI1, ESPN, ETV5, EXTL2, F5, FADS2, FAM13A, FAXDC2, FBXO2, FGD3,
FKBP1A, FLVCR1, GABRE, GATA2, GDF15, GGT1, GIT1, GLUL, GNG2, GPAT4, GPRC5C, GPX2, GSTA4, GSTM2, GTF3C6, HEY1, HNMT, HOXA13, HOXB13, HSD17B12, ID1, ID2, ID3, IDH1, IFITM10,
IGSF9, IMPDH1, IRS1, ISOC1, ITGB1, ITM2C, JADE2, KCNAB2, KCTD20, KIAA0586, KIF13B, KIF2A, KLHL42, KRT15, L3MBTL3, LAMA1, LIMCH1, LIMD2, LIPA, LOXL1, LRATD1, LRRC20, LRRC58, MAGEF1, MALL,
MANSC1, MAP7D2, MCF2L, MEIS2, MLPH, MMP11, MR1, MSI2, MTMR9, NAB2, NBEAL2, NEBL, NECTIN1, NID1, NIPAL2, NIPAL4, NPTXR, NR3C1, NSG1, NYNRIN, OLFM2, PAK6, PAMR1, PBX1, PCDHB2,
PCNX4, PDHX, PFN2, PGBD5, PGF, PHKA1, PI15, PIGR, PIK3R1, PIP4K2B, PKIA, PLEKHA4, PLIN4, PLPP3, PLPP5, PLPP6, PLPPR2, PPARG, PPT1, PRAC1, PRICKLE4, PRKAR1A, PRMT6, PROM2, PRSS22,
PRXL2A, PSEN2, PSKH1, PTCHD4, PTPRQ, RAB7B, RALGAPA1, RETSAT, RGL1, RGS2, RIPK4, RNASET2, RNF44, RRM2B, SAMD11, SAT2, SBK1, SCAMP5, SCARB2, SCD, SEC11A, SELENOP, SEMA5A, SEMA6C, SESN1,
SESN3, SFXN5, SH3BGRL2, SIAE, SLC1A3, SLC29A3, SLC43A2, SLC52A3, SLC7A8, SLITRK6, SMAD6, SMIM3, SNX7, SORL1, SOS2, SOX21, SP8, SPRY2, SPRY4, SPTLC3, SRD5A1, SRGAP3, STEAP2, STK17B, STRADB,
SYNGR1, TBC1D8, TCF4, TDP2, TFPI, TLR4, TMEM150A, TMEM98, TMPRSS11E, TMT1A, TOLLIP, TRIB2, TRIM2, TRIM5, TSPAN11, TTC28, TTYH2, TXNDC5, UBALD2, VANGL2, VAPB, WFS1, ZCCHC10, ZFP92, ZNF365

Down-regulated or lower (250):
ABLIM3, ACKR3, ACOX3, ACSL3, ACSL4, ACTA1, ACTN1, ADAM12, ADAMTS1, ADAMTS5, ADAMTS6, ADGRA2, AFAP1L1, AFDN, AKIRIN1, AMTN, ANKRD13A, ANOS1, ARFGAP3, ARK2N, ARSI, ASAP2, BACH2, BLZF1, BOD1L1,
BOK, BPGM, BTBD7, C1GALT1, C1orf74, CALD1, CALU, CAV1, CAVIN1, CCN1, CCN2, CD274, CDR2, CFAP251, CFAP58, CHRNB1, CHST11, CHSY1, CLDN1, CLTB, CNN3, COL1A1, CORO1C, CORO2A, CPA4,
CREB3, CRIM1, CRISPLD2, CSRP1, CSRP2, CXCL14, CYFIP2, CYGB, CYP24A1, DAZAP2, DERL1, DIAPH3, DLG1, DLL1, DNAJB5, DRAM1, DSC3, DYSF, EDN1, EGLN3, EHBP1, EPB41L2, EPGN, F3, FADS3,
FARP1, FEZ1, FILIP1L, FN1, FSTL1, G0S2, GADD45B, GALNT12, GALNT2, GAS6, GBP1, GRB10, HACD2, HAS3, HEG1, HERPUD1, HMGB3, HS3ST2, IFFO2, IL1A, IL1RAP, IL32, IL6, INHBA, ITGA6,
ITGB6, KANK4, KCNH1, KCNK3, KCTD10, KIAA1191, KLF6, KPNA4, KRT14, KRT16, KRT17, KRT5, KRT6A, KRT6B, KRT75, KRT8, L1CAM, LAMB3, LIMA1, LIMS2, LMCD1, LRRN1, LTBP2, MAP3K7CL, MAPKAP1,
MARK1, MATN2, ME1, MGAM, MICAL2, MICALL1, MINDY2, MMP24, MRAS, MTDH, MYH9, NEDD4, NEDD9, NEFL, NEFM, NEXN, NIN, NKX1-2, NOTCH2, NRG1, NT5E, OAT, ODAPH, OGFOD1, OLFML2A,
P3H2, PALM2AKAP2, PDGFB, PDGFC, PDLIM7, PDPN, PEA15, PGRMC1, PHLDB1, PHTF2, PIEZO1, PIK3C2A, PIK3CD, PLAU, PLCB4, PLK2, PLOD2, POC1B, PPIF, PRDX1, PTGFRN, PUDP, PVR, QKI, RAI14,
RAPGEF1, RASD2, RBM24, RBMS2, RBPJ, RER1, RFLNB, RND3, SAR1A, SEC23A, SEMA3C, SERPINE1, SERPINE2, SETD7, SGK1, SH3RF2, SIPA1L2, SKA2, SLAIN2, SLC16A2, SLC22A3, SLC22A5, SLC38A5, SLC7A1, SLC7A5,
SMS, SMURF2, SMYD2, SNX6, SOX15, SPAG9, SPARC, STARD13, STX12, SYNC, SYNPO, TAGLN, TENM2, TENT2, TES, TGFB2, TGFBI, THSD4, TIMP3, TMEM217, TMEM40, TNC, TNFAIP3, TNPO3, TPGS2,
TPM1, TSC22D2, TUBA1A, TUBA1C, TUBA4A, TUBB, TUBB2A, TUBB3, TYMS, UAP1, UBE3A, UGCG, UXS1, VCAN, VCL, VIM, WBP1L, WDR1, WNT5B, WWC1, WWC2, XPR1, YAP1, YWHAZ, ZDHHC7

Gene set: Fibrolamellar Flc Mir-375 Mimic GSE125602 1
Study: GSE125602
